Organism: Homo sapiens
Source: Harmonizome dataset CMAP Signatures of Differentially Expressed Genes for Small Molecules
Set type: small molecule perturbation
Association: gene-small molecule associations by differential expression of gene following small molecule perturbation
Measurement: gene expression by microarray

Increased expression (100):
- PDE6D (phosphodiesterase 6D)
- BTN2A2 (butyrophilin subfamily 2 member A2)
- KLF4 (KLF transcription factor 4)
- FUCA1 (alpha-L-fucosidase 1)
- EFNA3 (ephrin A3)
- TPST1 (tyrosylprotein sulfotransferase 1)
- RGS1 (regulator of G protein signaling 1)
- RHOC (ras homolog family member C)
- SDC2 (syndecan 2)
- HERC5 (HECT and RLD domain containing E3 ubiquitin protein ligase 5)
- TRIB2 (tribbles pseudokinase 2)
- RGS2 (regulator of G protein signaling 2)
- PLS1 (plastin 1)
- ATF7IP2 (activating transcription factor 7 interacting protein 2)
- AACS (acetoacetyl-CoA synthetase)
- FZD2 (frizzled class receptor 2)
- BACH1 (BTB domain and CNC homolog 1)
- HBEGF (heparin binding EGF like growth factor)
- MAN1A1 (mannosidase alpha class 1A member 1)
- MTSS1 (MTSS I-BAR domain containing 1)
- SGK1 (serum/glucocorticoid regulated kinase 1)
- BBS1 (Bardet-Biedl syndrome 1)
- EPAS1 (endothelial PAS domain protein 1)
- BRD3OS (BRD3 opposite strand)
- HOXA11 (homeobox A11)
- ABI2 (abl interactor 2)
- ATP6V1A (ATPase H+ transporting V1 subunit A)
- ME1 (malic enzyme 1)
- MGAM (maltase-glucoamylase)
- ARL3 (ARF like GTPase 3)
- TSPYL2 (TSPY like 2)
- IFI16 (interferon gamma inducible protein 16)
- BSDC1 (BSD domain containing 1)
- POGLUT2 (protein O-glucosyltransferase 2)
- FAM13A (family with sequence similarity 13 member A)
- SH3BP5 (SH3 domain binding protein 5)
- PCGF2 (polycomb group ring finger 2)
- MPZL1 (myelin protein zero like 1)
- NRGN (neurogranin)
- ITSN1 (intersectin 1)
- NEU1 (neuraminidase 1)
- SRD5A1 (steroid 5 alpha-reductase 1)
- CDC25C (cell division cycle 25C)
- ATP7A (ATPase copper transporting alpha)
- PCNX2 (pecanex 2)
- EXTL2 (exostosin like glycosyltransferase 2)
- MYH10 (myosin heavy chain 10)
- NEK1 (NIMA related kinase 1)
- TSPAN13 (tetraspanin 13)
- GPSM2 (G protein signaling modulator 2)
- BNIP3L (BCL2 interacting protein 3 like)
- ELK1 (ETS transcription factor ELK1)
- DYRK3 (dual specificity tyrosine phosphorylation regulated kinase 3)
- ITGA7 (integrin subunit alpha 7)
- RECK (reversion inducing cysteine rich protein with kazal motifs)
- ASMTL (acetylserotonin O-methyltransferase like)
- CKB (creatine kinase B)
- MREG (melanoregulin)
- MARCKS (myristoylated alanine rich protein kinase C substrate)
- NME7 (NME/NM23 family member 7)
- EML2 (EMAP like 2)
- GBP2 (guanylate binding protein 2)
- AHCYL2 (adenosylhomocysteinase like 2)
- CHKA (choline kinase alpha)
- TMT1A (thiol methyltransferase 1A)
- SERPINI1 (serpin family I member 1)
- FIG4 (FIG4 phosphoinositide 5-phosphatase)
- CPNE3 (copine 3)
- STXBP1 (syntaxin binding protein 1)
- F11R (F11 receptor)
- DHTKD1 (dehydrogenase E1 and transketolase domain containing 1)
- CD59 (CD59 molecule (CD59 blood group))
- PRKD2 (protein kinase D2)
- GCH1 (GTP cyclohydrolase 1)
- ICAM2 (intercellular adhesion molecule 2)
- ZNF783 (zinc finger protein 783)
- DAAM1 (dishevelled associated activator of morphogenesis 1)
- PLA2G12A (phospholipase A2 group XIIA)
- CLEC2B (C-type lectin domain family 2 member B)
- CYRIA (CYFIP related Rac1 interactor A)
- RGL1 (ral guanine nucleotide dissociation stimulator like 1)
- TNFRSF21 (TNF receptor superfamily member 21)
- GPR65 (G protein-coupled receptor 65)
- ITM2C (integral membrane protein 2C)
- SUN1 (Sad1 and UNC84 domain containing 1)
- CREB3 (cAMP responsive element binding protein 3)
- SCML1 (Scm polycomb group protein like 1)
- ATP1B1 (ATPase Na+/K+ transporting subunit beta 1)
- CX3CR1 (C-X3-C motif chemokine receptor 1)
- ECI2 (enoyl-CoA delta isomerase 2)
- ID2 (inhibitor of DNA binding 2)
- RTN2 (reticulon 2)
- FYN (FYN proto-oncogene, Src family tyrosine kinase)
- TUFT1 (tuftelin 1)
- BCL6 (BCL6 transcription repressor)
- GTF3C1 (general transcription factor IIIC subunit 1)
- CYLD (CYLD lysine 63 deubiquitinase)
- KIF5C (kinesin family member 5C)
- PELI1 (pellino E3 ubiquitin protein ligase 1)
- DHRS1 (dehydrogenase/reductase 1)

Decreased expression (100):
PMM2 BMI1 SLC39A4 SH3GL1 TTC27 PRMT3 NMI SUZ12P1 ITGAL THADA CTPS1 IFRD2 CCDC86 SECISBP2 GMIP PPAN BRCC3 ATF1 SLC35H1 SGTA SREK1 ERCC2 UBIAD1 PUS1 THBS4
VPS52 BRIX1 TIMM13 PTPN7 PUS7 NUBP2 GEMIN6 UCK2 HIRA TIMCC UBE2O ATXN2 MLST8 GEMIN4 PRTN3 FGR TFB2M CD14 REV1 GRAMD4 MRPL12 PSTPIP2 H1-4 PAQR4 DCPS
GMEB1 TOE1 AURKAIP1 H2BC12L MRPS28 CIDEB TMED1 CCL2 ARHGAP45 PAGR1 UBXN8 EIF4EBP1 SLC75A1 PYCR1 SARS2 CLPX CLPB YWHAH GTPBP6 LYPLA2P1 RGS19 PPP1R14D CASZ1 NUDT15 WT1-AS
YARS1 MEPCE LANCL2 MGMT NUP62 P2RY2 EXOSC10 INTS14 ADI1 POLDIP2 SFMBT1 SMARCB1 SPI1 USP16 CAD PEF1 DTYMK SLC5A6 SCO2 PKMYT1 CISH ABCC4 MYC SLC17A9 EDEM1

Set: trichostatin A-1971
